# CPC013 HA1E 6H-BRD-K05104363-10.0

Organism: Homo sapiens
Source: Enrichr library LINCS L1000 Chem Pert
Set type: genes differentially expressed after treatment with a drug or compound
Resource: https://clue.io/

Up-regulated or higher (58):
ACTL7A, ALOX5AP, ASAP2, BEX4, CASP1, CBLL1, CCDC59, CCNC, CGA, CHML, CLEC16A, COCH, COPZ2, COX7C, EHD2, EPS15, ESR1, GAPDH, HUNK, HUS1, IER3IP1, IL22RA1, INTS9, IQCH, IRS4,
ITGB4, KDM3A, L1CAM, LMO4, LOXL2, LRPAP1, LSM14A, MSX1, NCR1, NPAS2, NPHP4, NPM1, NPY, NR0B1, NR0B2, NRP1, PPFIBP2, PPID, PRCP, PRDM5, PRRC2C, PTPRC, PTPRO, QKI, SYNRG,
TAF1D, TM4SF1, TMEM161A, TRAM2, VIPAS39, WASHC3, XK, ZFAND5

Down-regulated or lower (69):
ABLIM1, ADAM28, ADM, AGL, AIMP2, AK2, AKR1B1, ALDH3B1, AMZ2, ANKRD7, ANKS1A, ANXA11, AP4E1, APLNR, APOE, APOOL, AQP1, ARL3, ASGR2, ATXN2L, BCAT2, BHLHE40, BLCAP, BRCA2, C6orf47,
CACYBP, CAPNS1, CAPRIN1, CAPZB, CCDC106, CD59, CD84, CENPM, CEP83, CINP, CLN8, CNTFR, COL6A2, CRTAP, CYP2A7, DNAH3, DTNB, DYRK2, EPHA3, ESRRA, F11R, FOS, FXYD5, GATA3, GGA1,
GPATCH8, GRIN1, HADHA, HCN2, HLA-DMA, HLA-DRA, HNRNPH2, IKBKE, IMPG1, ITM2B, LINC01565, NIPSNAP1, NPC1, NPR1, PLS1, RBM6, RNH1, SH3BP5, TCEA2
